Organism: Homo sapiens
Source: Harmonizome dataset CMAP Signatures of Differentially Expressed Genes for Small Molecules
Set type: small molecule perturbation
Association: gene-small molecule associations by differential expression of gene following small molecule perturbation
Measurement: gene expression by microarray

Increased expression (98):
STARD13, TAS2R1, SIPA1L1, NUP50, XPNPEP1, SLC1A7, USP5, STAB2, OAS1, ATAT1, AAGAB, CYP4F2, ZHX3, RAPGEFL1, TWF1, HOXA10, ATP10B, FOXD1, CAV2, FAM13A, TCN1, GALNT3, MAPK10, MED16, ANGEL2,
NR4A1, LAMP1, PLXNA3, COPZ2, MC2R, ITGA2B, DLGAP4, EFHC2, KCNJ5, GRIP2, MS4A4A, TESMIN, PGAM2, IRF2BP1, APBA3, TCF4, SYN2, TPSAB1, DSCAM, CLEC4E, PYCR3, LIME1, STOM, WNT2, SV2B,
KRT86, CYLD, REC8, MTARC1, KIF3A, TSKU, SPART, CD180, HOXA1, VEZT, ACBD4, BIN1, TRIM58, THAP10, EPM2A, ATP13A2, DBNDD1, RGS12, PERP, TBC1D19, PRPF18, RPS6KA6, UPB1, THTPA, CD84,
USP53, PLEC, ENG, POU6F1, GPX2, NPEPL1, VPS13A, PLD1, GNB1L, TEF, ARL4D, DOCK6, EPS8L2, KLC2, DNAJA4, FUT8, ZFYVE9, ZNF44, LY6G6C, EMP1, LILRB3, BNC1, CACNA2D2

Decreased expression (99):
RNASEL CORT RAB3IL1 ZNF324 A2M ODF2 CEL GRPR RAP1GAP2 LINS1 EEF1A2 GSTA4 SPRING1 PRAF2 DDN OR12D2 CEP170B HOXC8 SLC15A3 PER3 AIPL1 SCAMP4 PPP4R3B ZMAT3 RAD54L2
CBY1 EPHB6 LINC03124 LAIR2 IL22 CLCN2 SLC22A14 TAF15 TRPS1 MXD3 DOC2A SNAI1 GDPD3 ZNF16 KIR2DS1 PCSK7 SCAMP5 BNC2 XAB2 NKX3-2 EFNA3 PLP1 RAB17 KLK5 MAPK3
ALKBH4 ACOX2 EEF2KMT GPRIN2 POLL APOBR CD70 CCDC85C STAP1 EEIG1 SLCO1C1 TRPV1 LRFN4 PPT2 NME8 ATF7IP2 SPR HNRNPA3P1 ERN2 DEPDC5 GIPC1 NSD1 PCDHGB5 CA11 TSC22D4
TAS2R4 USB1 GPRASP1 UNC119 PARG FGL1 RNF121 NPIPB15 KCNS1 GPR19 SMPD2 LOC390998 NT5DC3 WNT10B ADGRE3 KCNMB2 MICALL2 CIDEC COL9A2 CHST7 IFT140 CES3 DUSP8 ANKRD2

Set: betonicine-2207
